Organism: Homo sapiens
Source: Enrichr library LINCS L1000 Chem Pert Consensus Sigs
Set type: genes differentially expressed after treatment with a drug or compound
Resource: https://maayanlab.cloud/sigcom-lincs/#/Download

Up-regulated or higher (242):
PCSK5, SCD, ARID1A, SAFB2, SLC38A1, HNRNPA1, CBX1, TP53BP2, KPNA2, ADIPOR2, L1CAM, ALDH3A2, PRDX2, CNPY3, SRGAP2, REEP1, CD55, CBFA2T3, OPN3, CD320, CHN2, LUM, WDTC1, GPSM2, VDAC1,
NID1, PLXND1, NUDT9, PCDH9, NBPF10, MAGEA12, MAOB, C4BPA, GAS7, MAN1A2, TIAM1, KMT5B, METRN, HOXB6, USP3, SERPINA1, FKBP5, LBP, GTF2I, AEBP1, THBS2, SLC39A8, NOTCH3, NVL, RUNX1,
HMGCS1, RBM26, SYBU, SP2, FRY, CASP3, FASTKD3, RARRES2, SCG2, HSPA1A, ACSL3, ZBTB18, CENPU, ATAD2, SETBP1, CALCA, OSBPL10, LMO3, NOTCH2, CRLF1, ACIN1, DDX39A, COL9A3, CCDC86, HMOX1,
FZD2, MXRA5, GABRE, MSLN, ATP1A2, MMP2, HNRNPDL, IPO13, NOTCH1, ANGPT1, PRKAR1A, TOB1, ARID4B, PTPRE, EPN2, NUSAP1, APOD, GTF3C1, MGAT2, ITIH5, RFX5, PPFIA1, AHNAK2, TPPP3, SPOCK1,
COL16A1, MTUS1, NUCLEOLIN, MTRR, PIK3C2B, RTN1, NOP56, TFDP1, SUGP2, TRIO, SLTM, FADS2, CX3CR1, SLC4A2, UCP2, ANKRD10, SPON2, IDH3A, FBLN2, RBM6, DEGS1, SNRNP70, SLC24A3, IPO9, ELAC2,
RHOBTB3, CEMIP2, SLC30A1, CIAO3, RRBP1, PLEKHM1, TIMP1, ANGPTL2, RXRA, LUC7L3, MAZ, HNRNPA2B1, DNMT1, REG3A, DOCK9, TYMS, RUFY3, KLK11, REC8, S100A11, EXPH5, DST, EDRF1, SRSF4, RBM5,
SUN1, SMARCC2, RAD51C, GNAI1, TUBGCP3, AOPEP, GALNT2, RABEP2, NARS2, TGFBI, RPS4Y1, SRSF1, ZDHHC11, EIF4G1, RASL12, LPCAT1, ATXN1, PCNA, CAPN2, CDC20, TMPRSS3, HSPB8, CCDC47, STIP1, LAMB1,
CD58, TAF9, PCP4, TMT1A, AKAP11, REV3L, CCNB1, TENT4A, CENPF, SDHA, GNA15, CA12, CASK, PAFAH1B1, AP5M1, HNRNPR, TM9SF3, SIK3, GPC1, NOTCH2NLA, HOXB2, CHST2, FLRT3, POLE2, PNN,
CKAP2, GAB2, DYNC1H1, LSM5, KRT7, HES1, DNM1L, FASN, PSD3, HSPA6, PRRC2C, IGFBP2, DDX11, SFTPB, WNK1, ACSL1, ATP5MC1, SPON1, GOLM1, TACC2, SLCO3A1, ELP1, CDKN2A, SNX1, DDX3X,
F13A1, FBXL14, PCLAF, KLK6, PGC, MYRF, ARHGEF7, SERPING1, MTF2, OLFML2A, PRKDC, PPL, SLIT2, TNFRSF10B, SNAP25, ABAT, RERE

Down-regulated or lower (244):
STC2, KRT5, ATP6V1G1, SPINT2, GNG11, GABARAPL2, CUL4B, TREM1, DUSP5, SQOR, NUPR1, STEAP1, TSPO, TNFAIP3, RPL36, HPRT1, CEACAM6, ANXA4, POU4F1, USP18, FBP1, CDH1, ADM, SLC22A4, DIAPH2,
LY96, HPGD, KYNU, DEPTOR, LXN, ZBTB10, TFEC, CXCL8, HERC5, CDKN1A, APOBEC3G, SERPINI1, TNNT1, CRISP3, EFNB2, OAS1, IFI44, TMEM268, STAR, NANOG, BAMBI, RHOC, BEX3, IFI35, MAP1LC3B,
TRIM38, SIRT3, TBX3, SLC2A5, CHMP5, GSAP, DDX60, SP100, GBP1, CXCL13, GALNT12, RARRES1, SLC17A5, GJA1, BUD31, CD69, MLF1, CD59, SH3BGR, FAM171A1, CEACAM8, PHYH, PLPP3, LMBRD1, LYN,
DNMT3A, TMEM47, DEPP1, THBS1, ANXA3, FOSL1, ANXA1, ACP5, PIGB, CCL5, HMGCS2, CD52, CCNG1, ERAP2, GMPR, CSTB, NXT2, ARMCX6, ICA1, ARMCX2, RRAGD, VEGFC, GRAMD2B, LITAF, LTF,
PI3, TMEM140, DEFA4, IFIT1, ASH2L, CST7, IDO1, EIF5A, HERC6, ATF3, IFITM1, TCEAL9, MALL, NAMPT, DDIT4, LY75, DRC9, PADI2, ATRAID, ADD3, MARCKS, AK4, SLC26A3, IFI6, CDC42SE1,
GCA, SAT1, GALNT1, RASGRP1, ARMCX1, MAGED2, TM4SF1, OAS2, RNASE1, SLN, PFKL, DKK1, TSPYL5, PSMG1, SLC7A11, SPAG16, RGS1, CAPG, IFIH1, DUSP2, LOX, PSME1, OPTN, PODXL, TNNC1,
LBH, CEACAM1, GABRP, ELF5, KLF2, CD9, BIRC3, MMP12, TGFBR2, CLDN8, NMRK1, UBE2G2, CDK14, SRC, TUBB2A, GRB7, ADAMDEC1, IL1RN, MMP9, PTX3, MXI1, HNMT, NQO1, RCAN1, PRKCH,
BHLHE41, TTN, IRF6, SRGN, ACTA1, PFN2, ARID5B, MS4A4A, EPCAM, B3GNT2, FABP4, YPEL5, MDK, CHIT1, GPX1, IFITM2, PLGRKT, NPC2, ESRP1, TSPAN31, COL1A2, CSTA, RBM3, SPP1, PHLDA1,
SERPINB6, CD83, DLK1, LAMP3, TSPAN7, PIGP, TNFRSF11B, ACTC1, RIPK2, FABP7, PEG3, BEX4, BCL2A1, HEBP1, CLIC2, HOPX, ZG16, MAFF, COG7, SPCS1, CTSS, VRK3, MGST3, CITED2, ISG15,
MYBPC1, ACTA2, CXCL11, SLC25A24, IFI44L, RGS10, VPS35, TYRP1, MMP1, TFPI, PJA2, ANXA6, TRAPPC2L, MB, CRYL1, RSAD2, VAT1, G0S2, SKAP2

Gene set: Cinaciguat
